Gene list: CPC010 VCAP 24H-medroxyprogesterone-10.0
Species: Homo sapiens
Database: Enrichr library LINCS L1000 Chem Pert
Set type: genes differentially expressed after treatment with a drug or compound
Resource: https://clue.io/

Up-regulated or higher (28):
- LSM14A (LSM14A mRNA processing body assembly factor)
- CLN8 (CLN8 transmembrane ER and ERGIC protein)
- ANKRA2 (ankyrin repeat family A member 2)
- IDUA (alpha-L-iduronidase)
- ATXN2L (ataxin 2 like)
- ITIH4 (inter-alpha-trypsin inhibitor heavy chain 4)
- PLS1 (plastin 1)
- QTGAL (queuosine-tRNA galactosyltransferase)
- GRB10 (growth factor receptor bound protein 10)
- ASCL1 (achaete-scute family bHLH transcription factor 1)
- TM4SF1 (transmembrane 4 L six family member 1)
- GJB3 (gap junction protein beta 3)
- BABAM2 (BRISC and BRCA1 A complex member 2)
- APBB2 (amyloid beta precursor protein binding family B member 2)
- C1orf56 (chromosome 1 open reading frame 56)
- AKR1A1 (aldo-keto reductase family 1 member A1)
- AKIRIN2-AS1
- DPM2 (dolichyl-phosphate mannosyltransferase subunit 2, regulatory)
- CLCN7 (Cl-/H+ antiporter 7)
- PIGF (phosphatidylinositol glycan anchor biosynthesis class F)
- PROS1 (protein S)
- L1CAM (L1 cell adhesion molecule)
- ARID5B (AT-rich interaction domain 5B)
- CORO1A (coronin 1A)
- CFH (complement factor H)
- NPY (neuropeptide Y)
- ADCYAP1 (adenylate cyclase activating polypeptide 1)
- GNG5 (G protein subunit gamma 5)

Down-regulated or lower (35):
- ARPP19 (cAMP regulated phosphoprotein 19)
- GFI1B (growth factor independent 1B transcriptional repressor)
- POU4F3 (POU class 4 homeobox 3)
- STAT5B (signal transducer and activator of transcription 5B)
- TADA3 (transcriptional adaptor 3)
- MYL9 (myosin light chain 9)
- ABCC6 (ATP binding cassette subfamily C member 6)
- EPM2A (EPM2A glucan phosphatase, laforin)
- PIN1 (peptidylprolyl cis/trans isomerase, NIMA-interacting 1)
- CROCC (ciliary rootlet coiled-coil, rootletin)
- ZNHIT2 (zinc finger HIT-type containing 2)
- ASRGL1 (asparaginase and isoaspartyl peptidase 1)
- CNOT4 (CCR4-NOT transcription complex subunit 4)
- COASY (Coenzyme A synthase)
- UBE3C (ubiquitin protein ligase E3C)
- ZNF783 (zinc finger protein 783)
- ADM (adrenomedullin)
- IFI44L (interferon induced protein 44 like)
- OXCT1 (3-oxoacid CoA-transferase 1)
- LSR (lipolysis stimulated lipoprotein receptor)
- GK (glycerol kinase)
- DUSP3 (dual specificity phosphatase 3)
- COA1 (cytochrome c oxidase assembly factor 1)
- EDNRB (endothelin receptor type B)
- ADI1 (acireductone dioxygenase 1)
- ZC2HC1C (zinc finger C2HC-type containing 1C)
- FOLH1 (folate hydrolase 1)
- CDKN2D (cyclin dependent kinase inhibitor 2D)
- BAHD1 (bromo adjacent homology domain containing 1)
- AKT1 (AKT serine/threonine kinase 1)
- DIAPH1 (diaphanous related formin 1)
- RRP12 (ribosomal RNA processing 12 homolog)
- ARID5A (AT-rich interaction domain 5A)
- PSME2 (proteasome activator subunit 2)
- SMNDC1 (survival motor neuron domain containing 1)
